Gene list: Bentamapimod_HS-578T
Species: Homo sapiens
Database: Harmonizome dataset Tahoe Therapeutics Tahoe 100M Perturbation Atlas
Description: Bentamapimod perturbation in HS-578T cell line (Tahoe Therapeutics)
Set type: drug perturbation
Association: gene-drug perturbation associations by differential expression of gene following drug perturbation
Measurement: gene expression by RNA-seq

Increased expression (100):
VIM, MT2A, TMSB10, SERPINE1, CD44, LGALS1, RPS8, B2M, RPL23, EIF1, RPS6, LDHA, HSP90AA1, YWHAZ, RPS19, IGFBP7, HLA-A, RPL35A, RACK1, RPL11, HSP90AB1, RPL37A, RPL12, RPL36, NPM1,
GAPDH, STC1, ALCAM, RPL7, RPL32, ENO1, RPS3, FTL, S100A9, RPS12, TAGLN2, NAP1L1, COL3A1, CXCL8, RPL5, CALM1, RPL17-C18orf32, RPL18, RPS14, RPL37, UQCRB, TPI1, RPL26, IFI6, MYH9,
FAM107B, ZC3HAV1, EEF1D, YBX1, ATP2B4, TPT1, RPL9, RPL31, EEF2, SH3BGRL3, TIMP1, SPARC, ANKRD12, BRD4, PLOD2, RPS27, PCBP2, RPS21, CALR, S100A6, MYO10, COL4A1, RPS17, CAVIN1, RPLP0,
CCND1, RPLP2, EIF2AK2, RPL27, NKAIN3, RPL35, RPS4X, RPL30, SFTPA2, PTMA, MLF1, SAMD9, NFATC2, PSMA7, ASPH, SIK3, TUBB, DNAJA1, KLF6, MAP1B, IQGAP1, RPL19, SPOCK1, AKAP12, IFITM3

Decreased expression (100):
- IGFBP3 (insulin like growth factor binding protein 3)
- FN1 (fibronectin 1)
- NDRG1 (N-myc downstream regulated 1)
- HSPA5 (heat shock protein family A (Hsp70) member 5)
- PSD3 (pleckstrin and Sec7 domain containing 3)
- UBR5 (ubiquitin protein ligase E3 component n-recognin 5)
- COL6A3 (collagen type VI alpha 3 chain)
- HSP90B1 (heat shock protein 90 beta family member 1)
- GBE1 (1,4-alpha-glucan branching enzyme 1)
- TIMP3 (TIMP metallopeptidase inhibitor 3)
- FNDC3B (fibronectin type III domain containing 3B)
- CDH13 (cadherin 13)
- ZBTB20 (zinc finger and BTB domain containing 20)
- CANX (calnexin)
- PDIA3 (protein disulfide isomerase family A member 3)
- FBN1 (fibrillin 1)
- IL6ST (interleukin 6 cytokine family signal transducer)
- PTK2 (protein tyrosine kinase 2)
- SLC5A3 (solute carrier family 5 member 3)
- TFPI (tissue factor pathway inhibitor)
- DST (dystonin)
- SEMA5A (semaphorin 5A)
- DPYD (dihydropyrimidine dehydrogenase)
- JARID2 (jumonji and AT-rich interaction domain containing 2)
- KCNMA1 (potassium calcium-activated channel subfamily M alpha 1)
- SEC24D (SEC24 homolog D, COPII component)
- MAGI2 (membrane associated guanylate kinase, WW and PDZ domain containing 2)
- ZFAND3 (zinc finger AN1-type containing 3)
- CAMTA1 (calmodulin binding transcription activator 1)
- EGR1 (early growth response 1)
- F3 (coagulation factor III, tissue factor)
- UBE2E2 (ubiquitin conjugating enzyme E2 E2)
- HYOU1 (hypoxia up-regulated 1)
- SLC38A2 (solute carrier family 38 member 2)
- SEC31A (SEC31 homolog A, COPII component)
- SLC39A14 (solute carrier family 39 member 14)
- COL5A1 (collagen type V alpha 1 chain)
- SBF2 (SET binding factor 2)
- ZCCHC7 (zinc finger CCHC-type containing 7)
- SUPT3H (SPT3 homolog, SAGA and STAGA complex component)
- SLC4A7 (solute carrier family 4 member 7)
- PDE10A (phosphodiesterase 10A)
- TRPS1 (transcriptional repressor GATA binding 1)
- ADAM9 (ADAM metallopeptidase domain 9)
- HMGA2 (high mobility group AT-hook 2)
- PFKFB4 (6-phosphofructo-2-kinase/fructose-2,6-biphosphatase 4)
- TFG (trafficking from ER to golgi regulator)
- ARF4 (ARF GTPase 4)
- ATP13A3 (ATPase 13A3)
- GOLGA4 (golgin A4)
- SPAG9 (sperm associated antigen 9)
- MTDH (metadherin)
- EXT1 (exostosin glycosyltransferase 1)
- FBXO32 (F-box protein 32)
- RBMS3 (RNA binding motif single stranded interacting protein 3)
- COPB2 (coat protein complex I subunit beta 2)
- PDLIM5 (PDZ and LIM domain 5)
- GFPT1 (glutamine--fructose-6-phosphate transaminase 1)
- ERRFI1 (ERBB receptor feedback inhibitor 1)
- SMYD3 (SET and MYND domain containing 3)
- AAK1 (AP2 associated kinase 1)
- PHLDA1 (pleckstrin homology like domain family A member 1)
- GLIS3 (GLIS family zinc finger 3)
- ANO10 (anoctamin 10)
- TRAM1 (translocation associated membrane protein 1)
- WASF2 (WASP family member 2)
- PRR16 (proline rich 16)
- CLIC4 (CLIC family member 4)
- PDIA6 (protein disulfide isomerase family A member 6)
- CD109 (CD109 molecule)
- ROBO1 (roundabout guidance receptor 1)
- RERE (arginine-glutamic acid dipeptide repeats)
- DOCK5 (dedicator of cytokinesis 5)
- ANKIB1 (ankyrin repeat and IBR domain containing 1)
- PRELID2 (PRELI domain containing 2)
- COPA (coat protein complex I subunit alpha)
- SEC61A1 (SEC61 translocon subunit alpha 1)
- QKI (QKI, KH domain containing RNA binding)
- CADM1 (cell adhesion molecule 1)
- HELZ (helicase with zinc finger)
- VCL (vinculin)
- RAB1A (RAB1A, member RAS oncogene family)
- KCTD9 (potassium channel tetramerization domain containing 9)
- AFF4 (ALF transcription elongation factor 4)
- TENM3 (teneurin transmembrane protein 3)
- LOXL2 (lysyl oxidase like 2)
- SKIC3 (SKI3 subunit of superkiller complex)
- MAP1LC3B (microtubule associated protein 1 light chain 3 beta)
- ARHGAP35 (Rho GTPase activating protein 35)
- TAPBP (TAP binding protein)
- TNFRSF10B (TNF receptor superfamily member 10b)
- PPARD (peroxisome proliferator activated receptor delta)
- DGKI (diacylglycerol kinase iota)
- SLC6A8 (solute carrier family 6 member 8)
- CRYBG3 (crystallin beta-gamma domain containing 3)
- ITGB3 (integrin subunit beta 3)
- HERPUD1 (homocysteine inducible ER protein with ubiquitin like domain 1)
- ASAP1 (ArfGAP with SH3 domain, ankyrin repeat and PH domain 1)
- ACLY (ATP citrate lyase)
- ITPR2 (inositol 1,4,5-trisphosphate receptor type 2)
